# pralidoxime-3066

Organism: Homo sapiens
Source: Harmonizome dataset CMAP Signatures of Differentially Expressed Genes for Small Molecules
Set type: small molecule perturbation
Association: gene-small molecule associations by differential expression of gene following small molecule perturbation
Measurement: gene expression by microarray

Increased expression (99):
ACTA2 ADISSP ARVCF CALML3 CBL CBR3 CCDC82 CD59 CEP41 CMKLR1 COPS7B COPZ2 CRTC1 CRY2 CTAGE1 DDX31 DMP1 DNAJB5 EFNB3 ELAVL3 EMC3 ETV1 F2RL3 FAM76A FBXW10B
FGFR1 FHL3 FUT7 GAL3ST4 GIT1 GSPT1 HACD1 HDLBP HOXA10 HOXA11 HOXC10 HS3ST2 IL1RN IL3RA INSL4 JAG2 KCNMB4 KIF5C KLF15 LAD1 LATS1 LDLR LHB LOC100287590 LRRC37BP1
LZTS3 MAP4 MID2 MMP14 MPZL1 MRPS12 MTAP MYL4 NAA80 NCLN NOX1 NUP188 NUP54 OR52A1 PALLD PFKFB4 PPFIBP1 PRKCE PSG7 PYHIN1 RAB13 RAD52 RALGAPA1 RASAL2 RHAG
RPL10 RPL7 SIGLEC7 SIX3 SKP2 SLC39A2 SLIT2 SMAD5 SMARCA4 SMARCD1 SMURF1 SOCS7 SPTBN1 SPTLC2 TCAF1 TDRD1 TRGV5 VASH2 VCX2 ZFHX4 ZFYVE9 ZNF235 ZNF444 ZNF609

Decreased expression (99):
A1CF, ABCC2, ADAM15, AEN, AP1G2, ART1, C14orf93, CAMK4, CAPN1, CENPB, CFAP69, CHML, CLDN15, CLEC16A, COLQ, CORO7, CORT, CRELD1, CTC1, CTSD, DDX54, DYM, EEF1A2, ELOA2, EPHA4,
FAM53B, FLJ21369, FOSB, FOXO4, G6PD, GABRA2, H3C2, H4C1, HAMP, HPSE, HRAS, HYAL3, IDI2-AS1, IGLV1-44, IL1RAPL2, ITGA10, KCNMB3, KCNS1, LAIR2, LOC390998, LTC4S, MAP3K7CL, MAST3, MED31, MINDY3,
MPI, MTNAP1, NAG18, NCS1, NINJ2, NOCT, NPFFR1, NPIPB15, P2RY6, PACC1, PAFAH1B2, PDLIM2, PGAP4, PLA2G2A, PLEKHM2, POM121, PRDM1, PSG4, RPAP1, RPL23AP32, SETD1A, SHPK, SLC17A9, SLC29A3, SLC68A1,
SMARCB1, SMPD2, SPINT1, STAT5A, STEAP3, TAF13, TBXAS1, THAP10, THEM6, TMC5, TMEM212, TPM3, TRAIP, TRMT61A, TRPV1, TRPV6, TUBG2, UBQLN4, UBXN6, UCN, WDR33, ZNF254, ZNF280B, ZNF768
